Organism: Homo sapiens
Source: Harmonizome dataset LINCS L1000 CMAP Signatures of Differentially Expressed Genes for Small Molecules
Set type: small molecule perturbation
Association: gene-small molecule associations by differential expression of gene following small molecule perturbation
Measurement: gene expression by L1000 assay

Increased expression (39):
- 1060P11.3
- APBB2 (amyloid beta precursor protein binding family B member 2)
- CASP7 (caspase 7)
- CDK4 (cyclin dependent kinase 4)
- CHRDL1 (chordin like 1)
- CLTB (clathrin light chain B)
- CYP51A1 (cytochrome P450 family 51 subfamily A member 1)
- DDIT3 (DNA damage inducible transcript 3)
- DDIT4 (DNA damage inducible transcript 4)
- DDX17 (DEAD-box helicase 17)
- DHCR7 (7-dehydrocholesterol reductase)
- EEF1A2 (eukaryotic translation elongation factor 1 alpha 2)
- FADS1 (fatty acid desaturase 1)
- FXYD5 (FXYD domain containing ion transport regulator 5)
- GANAB (glucosidase II alpha subunit)
- GAS7 (growth arrest specific 7)
- HERPUD1 (homocysteine inducible ER protein with ubiquitin like domain 1)
- HMGCR (3-hydroxy-3-methylglutaryl-CoA reductase)
- HMGCS1 (3-hydroxy-3-methylglutaryl-CoA synthase 1)
- IGF2R (insulin like growth factor 2 receptor)
- INSIG1 (insulin induced gene 1)
- ITPR3 (inositol 1,4,5-trisphosphate receptor type 3)
- LAMB1 (laminin subunit beta 1)
- LDLR (low density lipoprotein receptor)
- LEF1 (lymphoid enhancer binding factor 1)
- LSS (lanosterol synthase)
- MAP4K4 (mitogen-activated protein kinase kinase kinase kinase 4)
- MSMO1 (methylsterol monooxygenase 1)
- NELL2 (neural EGFL like 2)
- NLGN4X (neuroligin 4 X-linked)
- RAP1GAP (RAP1 GTPase activating protein)
- REEP1 (receptor accessory protein 1)
- SCD (stearoyl-CoA desaturase)
- SLC7A5 (solute carrier family 7 member 5)
- SQLE (squalene epoxidase)
- SRSF11 (serine and arginine rich splicing factor 11)
- SST (somatostatin)
- ST3GAL5 (ST3 beta-galactoside alpha-2,3-sialyltransferase 5)
- VEGFA (vascular endothelial growth factor A)

Decreased expression (42):
ATP6V1D, BBOX1, C6orf62, CEACAM1, CHI3L1, COL3A1, CSTA, DCN, EHF, ELF5, ENOSF1, EPN2, FMO2, FXYD3, GJA1, HOPX, ID4, KRT17, KRT5, KRT6B, KRT7, LAMP3, LTF, LXN, MAP7,
NEBL, ODC1, RAB27A, RGCC, S100A8, S100A9, SERPINB3, SERPINB4, SLC6A14, SOX9, SPRR1A, SPRR3, SRGN, TACSTD2, TCN1, TM4SF1, TRIM13

Set: BRD-A08003242_RHODOMYRTOXIN B_HT29_6.0_h_10.0_um
